Gene list: CPC008 PC3 6H-vu0418947-2-10.0
Species: Homo sapiens
Database: Enrichr library LINCS L1000 Chem Pert
Set type: genes differentially expressed after treatment with a drug or compound
Resource: https://clue.io/

Up-regulated or higher (57):
- UBE2C (ubiquitin conjugating enzyme E2 C)
- NEUROG3 (neurogenin 3)
- CD244 (CD244 molecule)
- ADCY2 (adenylate cyclase 2)
- CBLL1 (Cbl proto-oncogene like 1)
- RFC2 (replication factor C subunit 2)
- ABCA4 (ATP binding cassette subfamily A member 4)
- CDC25B (cell division cycle 25B)
- APOE (apolipoprotein E)
- ADH5 (alcohol dehydrogenase 5 (class III), chi polypeptide)
- SNCA (synuclein alpha)
- DRD2 (dopamine receptor D2)
- NKAPD1 (NKAP domain containing 1)
- AP2S1 (adaptor related protein complex 2 subunit sigma 1)
- CROCC (ciliary rootlet coiled-coil, rootletin)
- UBQLN2 (ubiquilin 2)
- FOXC2 (forkhead box C2)
- NFATC3 (nuclear factor of activated T cells 3)
- CEP83 (centrosomal protein 83)
- CYP2W1 (cytochrome P450 family 2 subfamily W member 1)
- PTK2B (protein tyrosine kinase 2 beta)
- CDKN2D (cyclin dependent kinase inhibitor 2D)
- TRIM13 (tripartite motif containing 13)
- CCL25 (C-C motif chemokine ligand 25)
- GRID2 (glutamate ionotropic receptor delta type subunit 2)
- CDH3 (cadherin 3)
- TBXA2R (thromboxane A2 receptor)
- FAIM (Fas apoptotic inhibitory molecule)
- AKT1 (AKT serine/threonine kinase 1)
- GADD45B (growth arrest and DNA damage inducible beta)
- SLC27A3 (solute carrier family 27 member 3)
- MVB12B (multivesicular body subunit 12B)
- NOSIP (nitric oxide synthase interacting protein)
- COL8A2 (collagen type VIII alpha 2 chain)
- BIRC2 (baculoviral IAP repeat containing 2)
- SDHB (succinate dehydrogenase complex iron sulfur subunit B)
- EPOR (erythropoietin receptor)
- APEH (acylaminoacyl-peptide hydrolase)
- ASRGL1 (asparaginase and isoaspartyl peptidase 1)
- EIF4E2 (eukaryotic translation initiation factor 4E family member 2)
- DCAF10 (DDB1 and CUL4 associated factor 10)
- BBX (BBX high mobility group box domain containing)
- KIF5C (kinesin family member 5C)
- CDHR1 (cadherin related family member 1)
- HEMK1 (HemK methyltransferase 1, mitochondrial release factors N(5)-glutamine)
- HSD17B11 (hydroxysteroid 17-beta dehydrogenase 11)
- POLE2 (DNA polymerase epsilon 2, accessory subunit)
- RAP1GAP (RAP1 GTPase activating protein)
- POLD4 (DNA polymerase delta 4, accessory subunit)
- JPT2 (Jupiter microtubule associated homolog 2)
- GRN (granulin precursor)
- CPD (carboxypeptidase D)
- PAX4 (paired box 4)
- CEP76 (centrosomal protein 76)
- HLF (HLF transcription factor, PAR bZIP family member)
- AURKA (aurora kinase A)
- GTF2H3 (general transcription factor IIH subunit 3)

Down-regulated or lower (19):
YRDC SNTB2 PTMA TAX1BP1 KRT5 CDKL3 ZSCAN18 IL12A ZSCAN2 IMPDH1 SEC61A2 ZWILCH API5 STAT5B IL1R2 ADK DDX19A TG ITIH4
